Cofactor Trim33 Lymphoblastic Deactivating GSE66232 1
Mus musculus, Enrichr library RNAseq Automatic GEO Signatures Mouse

Study: GSE66232
Set type: genes differentially expressed between conditions of a GEO RNA-seq study

Up-regulated or higher (250):
Tle2, Fgd6, Rnf168, Ccdc39, Stil, Tmem132e, Gm12715, Dach2, Insl3, Gm17415, Map1a, B4galt2, Gm9034, Tpm4, Dcst1, Adcy5, Arf2, Wdr41, Gm13238, Serpinb7, Bard1, Gm5430, Zfp142, Acadm, Fam76b,
Wtap, Foxd2, Rcan2, Itpa-ps1, Gm12933, Snip1, AA414768, Gm20691, Ryk, Gm7504, Eya1, Sp4, Dlgap1, Anp32b-ps1, Gm1848, Bex6, Mynn, Rps26-ps1, AC125149.2, RP23-238J3.1, Ndc1, Cacnb1, Gm18180, Fbxo28, Gm12463,
Gm15599, Adgrl1, Tti1, Gm12734, Gm9146, Gm18284, Noxo1, Mctp1, Cnot4, Ehd2, Serpinb9c, Perm1, Zfp523, Hsd17b7, RP23-179K7.3, Csmd3, Dbn1, Tigd5, Amd2, Gm29394, Mmp14, Gm45162, 4930579G24Rik, Zbtb33, GM21958,
Atp1b3, Acoxl, Gvin-ps4, Ets2, Morn1, Ldhd, Mfsd2a, Gm8213, Dhx40, Prl2c3, Teddm1b, Maff, Prokr2, Gpr179, Msr1, Or10d5j, Bhlhb9, Lrrn4cl, Zfp1010, Hmgb1-ps2, Rsph1, Fbxo30, Mustn1, Lats2, Pptc7,
Ppt1, Ccne2, Aoc2, Got2-ps1, Irak2, H2ac13, Asic3, Gm17709, Bcorl1, Gm7496, Habp4, Ro60, Gm7289, Fcrla, Gm17084, Gm13464, Smco1, Ccnt1, Fmr1, E2f2, mt-Atp6, Kctd12, Gm12079, Mtf1, Gm6061,
Gm14780, Ubash3b, Zfp526, Map7, Epb41l5, Mblac2, Yy2, Ucp3, Plk4, Ccn6, Gm45062, Itgb1bp2, Ttbk2, Tmem132a, Atf7, Gm9396, Galc, Trpa1, Ift80, Bcl2l11, Pcdhgb2, Pidd1, Tmem237, Rps18-ps3, Gm13034,
RP24-77E13.4, Cpxm1, H2ac19, A730071L15Rik, Ptpn4, Kras, Zgrf1, Gm44911, Tasor, Rpl31-ps16, Gm10156, Gtf3c4, Igkv3-2, H2-T13, Gm8326, Mier3, Plxdc1, Gm43471, Resf1, Inppl1, Kdelr2, Zfp781b, Gstt1, Tubb4b-ps2, Zc2hc1a,
Gm5121, Rpl13-ps6, Zfp143, Bricd5, Gm11346, Fcgr2b, Gm4866, Rnase10, Ovgp1, Phyhd1, Gm37009, Gm10290, Kansl2-ps, Tnfrsf23, Rtp3, Rps6ka5, Cpt1b, Gm11560, Pank3, Gm12397, Ccr5, Rps3a3, Id3, Trpc2, Neto2,
Grhl1, Il7r, Tmem65, Zbtb7a, Epha5, Acer1, Gm43064, Xkr8, Hsd3b7, Tmprss3, Slc1a3, Vcpip1, Ceacam2, Atad5, Bmal1, Ttc39b, Gm6430, Smad5, Zbtb37, Gm14399, Rbm12, Tal1, Plaur, Crk, Capza1-ps1,
Myc, Gm8225, Skp2, Trim43c, Diras2, mt-Nd3, Npat, E2f7, Lrrc42, Rbl1, Tfdp2, Usp49, Arl5c, Gng3, Rps15a-ps3, Pax7, Sacs, F2rl1, Zfp871, Gm16470, Galr2, Clca3a1, Gm5281, Gm20422, Gm10263

Down-regulated or lower (250):
1110059E24Rik, Actr3b, Adam15, Adrm1b, Ahdc1, AIM1, Aldh1b1, Ap3s1-ps2, Atp6-ps, AU040320, Bnip3l-ps, C1d, Cacna1e, Caps2, Cbfa2t3, Ccdc90b, Cd69, Cep250, Chst11, Clmb, Col5a2, Coprs, Crlf1, Ctxn3, Cybb,
Dbi, Dkk3, Dlg3, Dlx2, Dusp1, Dynlt2b, Ech1, Eno1b, Evl, Fam43a, Fgf11, Fgl2, Galnt14, Gas2l1, Gbp2, Gimap4, Glipr2, Glra4, Glyr1, Gm10222, Gm10241, Gm10250, Gm10259, Gm10269, Gm11281,
Gm11425, Gm11478, Gm11531, Gm11793, Gm11914, Gm12026, Gm12341, Gm12792, Gm12854, Gm12960, Gm12989, Gm13241, Gm13498, Gm13597, Gm14269, Gm14537, Gm14650, Gm14760, Gm15470, Gm15570, Gm15710, Gm15772, Gm15846, Gm16519, Gm19187,
GM21987, Gm2546, Gm28374, GM28555, Gm4204, GM42641, Gm4332, Gm43802, Gm4575, Gm4691, Gm5259, Gm5265, Gm5518, Gm5944, Gm6177, Gm6397, Gm6542, Gm6900, Gm7399, Gm7638, Gm7890, Gm7935, Gm8209, Gm8254, Gm8317,
Gm8337, Gm8369, Gm8565, Gm8976, Gm8991, Gm9104, Gm9114, Gm9256, Gm9480, Gm9800, Gpr174, Grap2, Grm5, Gsdmd, Gvin-ps2, H2-Q6, H2-T11-ps, H2-T22, H2ac18, H2bc12, H2bc24, Hdac11, Hivep3, Hmgn1, Ifitm1,
Ift43, Igbp1, Ighv1-50, Ighv1-62-1, Il2ra, Insyn2b, Itgal, Itgb3, Jcad, Jun, Kif17, Kif21b, Klhl5, Lax1, Ldha-ps2, Lmo7, Ltb4r1, Ly6a, Map6, Mapk14, Mgll, Mmp24, Mob3a, Mucl3, Mx1,
Myl10, Mylip, Ncf2-rs, Nckap5l, Ndufa2, Nt5dc3, Nt5e, Pagr1a, Pakap, Parl, Pcdhb14, Pcsk9, Pde4b, Pdzd2, Phf11a, Phospho1, Plac8, Pmaip1, Pnrc1, Pole4, Pp2d1, Ppp1r13b, Prep, Pstpip1, Ptger4,
Qng1, Radil, Rai14, Ramac, Rbm3-ps, Rd3l, Rgs20, Rhoh, Rinl, Rnf26rt, RP23-332G19.1, RP24-423F11.1, Rpl10-ps6, Rpl10a-ps4, Rpl17-ps5, Rpl19-ps4, Rpl23a-ps2, Rpl32-ps1, Rpl35, Rpl7a-ps10, Rpl9-ps6, Rps10-ps2, Rps13-ps1, Rps15a-ps5, Rps19-ps4,
Rps27a-ps3, Rps27rt, Saraf, Sash3, Scin, Scoc, Sgk1, Sh2d5, Shfl, Sipa1l1, Slc37a2, Slc38a10, Slc6a13, Slc7a3, Sln, Snn, Sox6, Sp140l1, St3gal2, Steap3, Sting1, Stk11ip, Supt4a, Syde2, Tac4,
Tagap, Tbc1d8, Tcf7, Tgfb3, Tgif1, Tgm2, Tgtp1, Tie1, Tifa, Tmed3, Tmem120b, Tmem176a, Tmem230, Tmt1a3, Tnfsf11, Tpt1-ps4, Trem1, Trgc4, Trib3, Trim33, Uhmk1, Usp25, Xbp1, Zap70, Zbtb32
